Gene list: CPC002 HA1E 6H-jlk 6-10.0
Species: Homo sapiens
Database: Enrichr library LINCS L1000 Chem Pert
Set type: genes differentially expressed after treatment with a drug or compound
Resource: https://clue.io/

Up-regulated or higher (113):
ABCA1 ACTL7A ADRA1A AHCYL2 ALDOB AMT AMZ2 AP2S1 APOE ASRGL1 BCKDK BCL10 BCL6 BRD3OS BTF3P11 BTNL2 C1orf56 C2CD5 C2orf68 C5 CACNA1B CAPRIN1 CBLL1 CCL25 CCND3
CDHR1 CMAS CNOT3 CNOT8 CNTN1 CRK CTF1 CYP2W1 DAP DERA DICER1 DKFZP434A062 DR1 DTL DTNB ECD EED EHD2 EID1 ERG ERLIN1 FBXO9 FOXC2 GNRHR GTF3C2
HMBS HSP90B1 HSPH1 IDUA IFI44L IGHM IGSF3 IL17RC IL27RA INVS IRS1 ITCH ITGA10 ITGB3 KCND3 KCNMA1 KDM4C KIAA0319 KLHL26 KXD1 LAMP2 LIMCH1 LOC100507009 MAIP1 MAP2K2
MARS1 MEIS3P1 MNAT1 NBR1 NCR3 NR0B1 NR0B2 NR3C1 NR4A3 NSUN6 OGT PHGDH POLD4 PRAF2 PRPF18 PTBP2 PTK2B PTMA RBM15B RFC2 RFPL2 RNF34 RPA1 RPAP3 SLC27A3
SMC1A SYNGR3 TADA3 TBC1D1 THRA TJAP1 TMEM258 UBE2C UBQLN2 UTP25 WASHC3 ZNF329 ZNF407

Down-regulated or lower (61):
DKK3, L1CAM, L1TD1, ATXN10, ASB1, ATP9A, CTTN, ZNHIT6, CETN3, ZNHIT3, ASMT, API5, ATF7IP, LHCGR, PIN1P1, ZNF787, MAPKAPK2, KLHL20, NR1H2, ZNF783, PSMD9, ATP6V0C, KIAA0753, ACTG1, LSR,
XBP1, GATA2, ARHGAP25, EGFR, LHFPL6, EPCAM, GOLPH3, MAD1L1, ATXN2L, CD7, AKR1C1, PDLIM2, BABAM2, TPD52L2, BAIAP3, APIP, ZNHIT2, ARL2BP, MAP7D3, ARID5B, RHPN1-AS1, CD3G, SRCAP, BCL2A1, ATP6V0E1,
CLN8, TPT1, FAIM, ITIH3, ADK, EPOR, COMT, ZNF79, CYP3A43, ATP5MJ, BEX4
